Organism: Homo sapiens
Source: Enrichr library LINCS L1000 Chem Pert
Set type: genes differentially expressed after treatment with a drug or compound
Resource: https://clue.io/

Up-regulated or higher (96):
ALDOB, ERAP1, BNC2, HLTF, DSP, ADAM10, ABCA1, DTL, TLR5, ATP6V1E1, DEXI, CD81, CLN3, DICER1, CCR9, DNAI2, LOXL1, IGHM, IL13RA1, AHNAK, HSP90B1, DIPK2B, ANKRD12, HLF, B3GALT1,
BBS4, SZRD1, CAT, PLXNA1, SMC1A, MAP2K4, HSPH1, CEP97, METTL4, CRB1, AP1M2, FKBP1A, AMZ2, BGN, CDH3, TMEM258, SPICE1, SYNGR3, SIGLEC8, ACAA2, ERLIN1, NUDT7, POLD4, CENPS, LST1,
KCND3, ADRA1A, NR0B1, RPL18, RPAP1, BLTP1, TP53, ADH5, CCL5, CAPZA2, ITFG2, EHMT1, ERGIC3, EDA, CD40, NR0B2, GAS2, KIRREL1, XYLB, EMILIN1, CALU, EP300, SH3BP5, PTK2B, SLC5A6,
AHSA1, AASS, CDHR1, HNF4A, PTPRF, NSMAF, CACTIN, EDA2R, CLN5, USP14, MBNL2, ELK4, CEP57, RBMX, CASKIN2, HEBP1, NOC2L, APBB2, ESR1, CGGBP1, EPS15

Down-regulated or lower (40):
AKAP13, ARHGAP15, ARHGAP33, ARPP19, ARSD, ATP9A, BAHCC1, BCL7A, BMP3, BZW1, CAPN10, CCDC15, CCDC81, CD3E, CDC14B, CDH2, COL4A3, CYP2C9, CYP2E1, DYNLL1, FGA, GABBR1, HBB, HBS1L, INO80B,
KLK13, LDAH, LHX1, LOC100499177, NEU2, NPR2, NRF1, PPP2R3C, PROM1, PTPRC, PTPRF, YRDC, ZNF10, ZNF821, ZNF83

Set: CPC008 HEPG2 6H-ncgc00182357-01-10.0
